Organism: Homo sapiens
Source: Enrichr library LINCS L1000 Chem Pert Consensus Sigs
Set type: genes differentially expressed after treatment with a drug or compound
Resource: https://maayanlab.cloud/sigcom-lincs/#/Download

Up-regulated or higher (244):
ABAT, ABCA3, ABLIM1, ACAA1, ACTA1, ADCY2, ADRB2, ALAD, ALDH4A1, ALDH8A1, ANK2, AQP3, AREG, ARPP19, ATP6V1D, AUTS2, AXIN1, BAMBI, BBOX1, BIRC3, BZW2, C5AR1, C7, CASP3, CBFB,
CCL2, CCNA1, CCNB2, CCP110, CCT2, CD59, CDC42, CDH11, CDH2, CDKN2C, CDR2L, CEACAM1, CHEK2, CITED2, CLTB, CNR1, COG7, COL11A1, COL3A1, COL4A3, COL5A2, COLEC11, COMT, CREM, CSRP3,
CTTN, CXCL12, CYP4B1, DAXX, DDX10, DDX18, DEFB1, DEPTOR, DKK1, DLAT, DLK1, DRC9, DUSP1, EDNRB, EFEMP1, EFHD1, EFNB2, EIF1AY, ELANE, EMP1, ERBB4, EREG, EXT1, F13A1, FANCI,
FBN2, FGB, FILIP1L, FLRT3, FOSL2, FOXC1, FZD4, GADD45A, GALNT3, GAREM1, GATM, GDE1, GGH, GJA1, GNAQ, GPR183, GPSM2, HBB, HIGD1A, HOXC6, HSDL2, HTRA1, ID1, ID4, IFI44,
IFI44L, IFIT1, IFITM2, IGFBP4, IL7R, INHBB, INTS3, IQCK, IRS2, JPT1, JPT2, KLF2, KLHL41, KRT7, LAMA3, LAMC1, LBP, LRIG1, LRP2, LTB, LTF, LY6D, MAL, MALT1, MAP4K4,
MARCKSL1, MELK, MGP, MKNK2, MPPED2, MYBPC1, MYH2, MYL2, MYL3, MYOZ2, NCK1, NDC1, NEDD4, NEK2, NIP7, NIPSNAP2, NME4, NMT1, NOX4, NPEPL1, NR2F1, NR2F2, NR4A2, NR4A3, NT5C2,
NUSAP1, NXN, OXA1L, OXTR, PABPC4, PALMD, PBX3, PBXIP1, PCLAF, PDE4B, PDGFRA, PDIA3, PDZK1, PFKFB3, PHLDA1, PIGB, PKIA, PON2, PON3, POU4F1, PRKCH, PRPF4, PTP4A1, PTX3, PVR,
QKI, RAB21, RAD23B, RALA, RALGDS, RASGRP2, RBP1, RET, RGS1, RPL39L, RPS4Y1, RRM2, RRP12, RSL1D1, RTN2, RTN3, S100A2, SAMSN1, SATB1, SCP2, SEC14L2, SEMA3A, SERPINA6, SERPINB9, SESN1,
SIRT3, SIX1, SNAPC1, SORL1, SOSTDC1, SOX11, SOX9, SRC, SRPX2, STC2, STIMATE, SUV39H1, TACSTD2, TARP, TBC1D8, TCF4, TFDP1, TLE4, TLR4, TM4SF1, TMEM47, TNC, TNFAIP2, TNNC1, TNNI1,
TSC22D2, TSFM, TTK, TTN, TWIST1, TXNL1, UBE2I, UCHL1, UFM1, UGT2B28, USP13, USP7, VCAM1, VCAN, VTN, WEE1, ZFHX4, ZNF331, ZNF395

Down-regulated or lower (245):
A2M, AACS, ACAT2, ACSL3, ACTG2, ACTN4, ADARB1, ADGRG2, ADO, AKR1B1, AKR1B10, ALDH3A2, AMIGO2, ANPEP, ANXA4, AOC3, AP1G2, AP1M2, ARHGAP44, ARMCX2, ATP10D, BACE2, BAD, BASP1, BEX3,
BPIFA1, BRD4, BTBD3, CA12, CADM1, CAMSAP2, CAV1, CCNI, CCRL2, CD40, CDC25B, CDK5RAP3, CEMIP, CEMIP2, CES1, CHMP4A, CHN2, CHRDL1, CLCA1, CLEC2B, CNIH4, COL4A6, COL6A2, COL7A1, COL9A2,
COL9A3, CPE, CPM, CPVL, CREB3L2, CRELD2, CRLF1, CRYM, CYB5R2, CYP1B1, CYP26B1, DCLK1, DEGS1, DPM3, EGR2, EMP3, ENO2, ENPP1, EXOSC4, FAM3C, FASTKD5, FCMR, FOXJ3, FRZB, FUCA1,
GALNT12, GAS1, GCLM, GFOD1, GK, GOLGB1, GPATCH8, GPNMB, GRB10, HGD, HMOX1, HOMER2, HOOK2, HSPA1A, HSPA6, HSPA8, HSPB8, IGF1, IKBKE, IL13RA1, IL33, IL6R, INA, INSIG1, INSR,
IPO13, IQGAP1, ITIH5, KCNMB1, KCTD14, KLK11, KRT19, KYNU, L1CAM, LAGE3, LCP1, LGALS3BP, LIF, LPCAT1, LSM5, MAOA, MAOB, MAP7, MATN2, MBP, MDFIC, MKKS, MLLT3, MLPH, MOXD1,
MSMB, MYH11, MZT2A, NAGK, NANOG, NBPF10, NELL2, NIT1, NMNAT2, NOTCH2, NOTCH2NLA, NPR3, NPRL2, NPTN, NPY, NSF, NT5E, NVL, PAK1, PARM1, PCNA, PCOLCE2, PCP4, PCSK2, PDE2A,
PDE8B, PECR, PELO, PHKA2, PLCL2, PLEK2, PLPP2, PPOX, PPP1R7, PRKAR1A, PRKCB, PSMA2, PSMB8, PSMB9, PSMD10, PTK2, PWP1, PYGL, RAP1GDS1, RAPGEF2, RBCK1, RBM5, RBM6, RCAN1, REPS2,
RETREG1, RGS17, RGS2, RLN1, RNF24, RPL3, RPS5, SCGB1A1, SCGB2A1, SDC2, SEL1L3, SELENBP1, SELENOW, SERPINA5, SERTAD2, SFTPB, SLAMF7, SLC20A1, SLC26A2, SLC30A1, SLC67A1, SLCO3A1, SLCO4A1, SMC1A, SMYD3,
SNAI2, SNAP25, SNCA, SNRPB, SPATA20, SPINT2, SPOCK1, SPP1, STAT6, STK39, STX6, SYT1, TBC1D9B, TCL1B, TENT4A, TEX10, TF, TFF3, TFPI2, TIMM17B, TIMM22, TIMP1, TMBIM6, TMEM158, TMEM161A,
TMX4, TPSAB1, TPSB2, TRAF5, TRIM13, TRPM4, TSPAN7, TUBB6, TXNIP, UBE3B, USP21, USP9X, VAV3, VPS16, VSNL1, WFDC1, WFDC2, XPO7, ZNF580, ZNF638

Set: Ipidacrine
